# Ixazomib citrate_NCI-H460

Organism: Homo sapiens
Source: Harmonizome dataset Tahoe Therapeutics Tahoe 100M Perturbation Atlas
Set type: drug perturbation
Association: gene-drug perturbation associations by differential expression of gene following drug perturbation
Measurement: gene expression by RNA-seq

Ixazomib citrate perturbation in NCI-H460 cell line (Tahoe Therapeutics)

Increased expression (100):
HSP90AA1 HSP90AB1 CXCL8 HSPA8 UBC PDE4D ASPH DST DYNC1H1 SLC2A3 MSN PDLIM5 HNRNPA2B1 SPTBN1 GRAMD1B TPM3 NPM1 APLP2 IFIT3 HSPH1 SQSTM1 VMP1 PSMD14 EPB41L3 NRCAM
PSD3 GNGT1 PCBP3 PCBP2 HNRNPU TNFAIP3 BNIP3 KTN1 ECPAS MYH9 UBXN4 PSMD11 PPP1R15A ESYT2 RPS3 RAD23B SET NCKAP1 KIF21A MCL1 CCL3 TNIP1 RPL3 ZFP36 FNDC3B
ENO1 UBA6 RAD51B MLLT11 NFE2L1 EEF1G SUPT6H MAP1B ERRFI1 TBXT AKAP13 NAMPT SRRM2 COL4A5 HDGF UBR3 ITPRID2 UCHL1 UBQLN1 SPTAN1 ZFAND5 FAM219A ZMIZ1 CTSL AKAP12
PRELID2 CDC42BPA HADHA ADARB2 PSMD1 GIGYF2 HSPA9 PTGES3 PSME4 MACF1 SLC2A13 FAT1 COL8A1 CLU CFLAR DOCK4 COL5A2 FLNB TFPI ITGA2 TUSC3 RPL14 ANXA1 ANP32E WWTR1

Decreased expression (100):
HSPA5, GAPDH, HSP90B1, TMSB10, RPLP1, VIM, TPT1, RPS24, CYP1B1, ABL2, PTMA, GNAS, TFPI2, ERO1A, RPLP0, S100A6, CD55, HERC4, ACTG1, EIF1, TRIO, EFNA5, S100A10, TAF1D, RASSF8,
FTL, VDAC1, ABLIM1, MDM2, RPS16, LMAN1, GFPT1, RPL35A, ARF1, RPL36A, RPL19, RPL12, IGFBP3, PDGFA, RPL23, RPL7A, SRGAP1, FTH1, ATP1B3, HLA-B, RPS28, LIMCH1, NPAS2, CDH13, P4HB,
ARID4B, IARS1, ELL2, RPL39, NCOA7, CRIM1, ASH1L, PABPC1, CANX, ARIH1, RPS19, GOLGA4, RAB1A, RPL38, RPL31, LAMA1, RPL34, RPS25, ZC3HAV1, NUCKS1, WSB1, SPOCK1, WDR43, LRPPRC, TENT5A,
TM4SF1, SERPINE2, PDIA3, WDR45B, SMYD3, RPS14, RPS23, SLC7A11, RPS21, RPL27A, FNDC3A, FN1, RPL8, JMJD1C, BZW1, POLR2A, IGF1R, QPCT, PHF20, PLCB4, KPNB1, KDM3A, ASTN2, RPL26, MORF4L2
